Gene set: OA-46-YF15_1uM
Species: Homo sapiens
Database: Harmonizome dataset NIBR DRUG-seq U2OS MoA Box Gene Expression Profiles
Description: Dose=1uM, H-Asp-Glu-Val-Asp-al, Apoptosis Inhibitors;Caspase 3 Inhibitors;Caspase 8 Inhibitors targeting CASP3, CASP8 (Novartis, 9847059)
Link: https://pubchem.ncbi.nlm.nih.gov/compound/9847059
Set type: drug perturbation
Association: gene-drug perturbation associations by differential expression of gene following drug perturbation
Measurement: gene expression by RNA-seq

Increased expression (2):
- PPDPF (pancreatic progenitor cell differentiation and proliferation factor)
- PGP (phosphoglycolate phosphatase)

Decreased expression (1):
- WBP1L (WW domain binding protein 1 like)
